Locuses With Decreased DNA Methylation In Parietal Lobe Region Of HD Vs Control GSE72778
Homo sapiens, Enrichr library HDSigDB Human 2021

Study: GSE72778
Set type: gene signatures collected for Huntington's disease research
Resource: https://www.hdinhd.org/

Genes (120):
- FARP1 (FERM, ARH/RhoGEF and pleckstrin domain protein 1)
- RPL14 (ribosomal protein L14)
- MRPL3 (mitochondrial ribosomal protein L3)
- GREB1 (growth regulating estrogen receptor binding 1)
- CASP9 (caspase 9)
- NPHP4 (nephrocystin 4)
- OVOL1 (ovo like transcriptional repressor 1)
- GINS1 (GINS complex subunit 1)
- TRIM45 (tripartite motif containing 45)
- CBX5 (chromobox 5)
- NSRP1 (nuclear speckle splicing regulatory protein 1)
- CD80 (CD80 molecule)
- PER3 (period circadian regulator 3)
- ISOC2 (isochorismatase domain containing 2)
- DGKZ (diacylglycerol kinase zeta)
- ARHGAP11A (Rho GTPase activating protein 11A)
- IKBIP (IKBKB interacting protein)
- CHN2 (chimerin 2)
- YBX2 (Y-box binding protein 2)
- PPP2R3A (protein phosphatase 2 regulatory subunit B''alpha)
- DYNC1I2 (dynein cytoplasmic 1 intermediate chain 2)
- SYNGAP1 (synaptic Ras GTPase activating protein 1)
- PDHA2 (pyruvate dehydrogenase E1 subunit alpha 2)
- VAV2 (vav guanine nucleotide exchange factor 2)
- FANCL (FA complementation group L)
- RIN1 (Ras and Rab interactor 1)
- UBA1 (ubiquitin like modifier activating enzyme 1)
- ASAP1 (ArfGAP with SH3 domain, ankyrin repeat and PH domain 1)
- FXYD6 (FXYD domain containing ion transport regulator 6)
- MEIOB (meiosis specific with OB-fold)
- ATP5MC1 (ATP synthase membrane subunit c locus 1)
- H3C14 (H3 clustered histone 14)
- SYCE3 (synaptonemal complex central element protein 3)
- LRRC28 (leucine rich repeat containing 28)
- CDCA2 (cell division cycle associated 2)
- AK9 (adenylate kinase 9)
- IMPDH1 (inosine monophosphate dehydrogenase 1)
- RPL32 (ribosomal protein L32)
- SEC11A (SEC11 homolog A, signal peptidase complex subunit)
- PRDM7 (PR/SET domain 7)
- ZCCHC7 (zinc finger CCHC-type containing 7)
- ZNF668 (zinc finger protein 668)
- ARPP19 (cAMP regulated phosphoprotein 19)
- TOMM20 (translocase of outer mitochondrial membrane 20)
- PRDM9 (PR/SET domain 9)
- TDRKH (tudor and KH domain containing)
- FERMT2 (FERM domain containing kindlin 2)
- HTT (huntingtin)
- BLOC1S4 (biogenesis of lysosomal organelles complex 1 subunit 4)
- EFNB3 (ephrin B3)
- PCDHB8 (protocadherin beta 8)
- BRMS1 (BRMS1 transcriptional repressor and anoikis regulator)
- LRP2 (LDL receptor related protein 2)
- UQCC2 (ubiquinol-cytochrome c reductase complex assembly factor 2)
- PSD4 (pleckstrin and Sec7 domain containing 4)
- TUBA3C (tubulin alpha 3c)
- RANBP2 (RAN binding protein 2)
- DNAJC17 (DnaJ heat shock protein family (Hsp40) member C17)
- LHFPL6 (LHFPL tetraspan subfamily member 6)
- GPR108 (G protein-coupled receptor 108)
- MIR423 (microRNA 423)
- YAP1 (Yes1 associated transcriptional regulator)
- XK (X-linked Kx blood group antigen, Kell and VPS13A binding protein)
- HNRNPA1L2 (heterogeneous nuclear ribonucleoprotein A1 like 2)
- H3C15 (H3 clustered histone 15)
- H2AC4 (H2A clustered histone 4)
- GPN3 (GPN-loop GTPase 3)
- OCA2 (OCA2 melanosomal transmembrane protein)
- SPATS2L (spermatogenesis associated serine rich 2 like)
- STRN (striatin)
- HUWE1 (HECT, UBA and WWE domain containing E3 ubiquitin protein ligase 1)
- CLYBL (citramalyl-CoA lyase)
- TEAD2 (TEA domain transcription factor 2)
- ZIC5 (Zic family zinc finger 5)
- UBTD1 (ubiquitin domain containing 1)
- BLCAP (BLCAP apoptosis inducing factor)
- FAM216A (family with sequence similarity 216 member A)
- PCDHB13 (protocadherin beta 13)
- JMJD1C (jumonji domain containing 1C)
- G6PC3 (glucose-6-phosphatase catalytic subunit 3)
- SND1 (staphylococcal nuclease and tudor domain containing 1)
- ZNHIT2 (zinc finger HIT-type containing 2)
- ATAD2 (ATPase family AAA domain containing 2)
- FXYD6P3 (FXYD domain containing ion transport regulator 6 pseudogene 3)
- TUBA3D (tubulin alpha 3d)
- NOP58 (NOP58 ribonucleoprotein)
- XRCC2 (X-ray repair cross complementing 2)
- SPATC1 (spermatogenesis and centriole associated 1)
- JAKMIP3 (Janus kinase and microtubule interacting protein 3)
- NPY1R (neuropeptide Y receptor Y1)
- HNRNPA1L3 (heterogeneous nuclear ribonucleoprotein A1 like 3)
- BAZ2B (bromodomain adjacent to zinc finger domain 2B)
- PRR14L (proline rich 14 like)
- RABGGTB (Rab geranylgeranyltransferase subunit beta)
- ZNF646 (zinc finger protein 646)
- APAF1 (apoptotic peptidase activating factor 1)
- MPHOSPH6 (M-phase phosphoprotein 6)
- FIG4 (FIG4 phosphoinositide 5-phosphatase)
- H2AC8 (H2A clustered histone 8)
- CCDC181 (coiled-coil domain containing 181)
- HYI (hydroxypyruvate isomerase (putative))
- CNTNAP2 (contactin associated protein 2)
- KRT82 (keratin 82)
- TTC23 (tetratricopeptide repeat domain 23)
- FZD10 (frizzled class receptor 10)
- HPCAL1 (hippocalcin like 1)
- LSM5 (LSM5 homolog, U6 small nuclear RNA and mRNA degradation associated)
- TXLNG (taxilin gamma)
- DKKL1 (dickkopf like acrosomal protein 1)
- ALKBH7 (alkB homolog 7, RNA demethylase)
- SPATC1L (spermatogenesis and centriole associated 1 like)
- HNRNPA1 (heterogeneous nuclear ribonucleoprotein A1)
- PUS7 (pseudouridine synthase 7)
- AFG3L1P (AFG3 like matrix AAA peptidase subunit 1, pseudogene)
- ZMPSTE24 (zinc metallopeptidase STE24)
- CDSN (corneodesmosin)
- KCTD9 (potassium channel tetramerization domain containing 9)
- AIG1 (androgen induced 1)
- H3C13 (H3 clustered histone 13)
- ATF7IP (activating transcription factor 7 interacting protein)
